CRCGN014_HEPG2_24H:I24
Homo sapiens, Harmonizome dataset Carcinogenome Chemical Perturbation Carcinogenicity Signatures

mitoxantrone 2.5 um perturbation at 24 h in HEPG2 (Carcinogenome)

Set type: small molecule perturbation
Association: gene-small molecule perturbation associations by differential expression of gene following small molecule perturbation
Measurement: gene expression by L1000 assay

Increased expression (1000):
BLCAP, MCOLN1, H2BC12, H2BC21, CXCR4, TIMP2, INPP1, ABHD4, PTPN6, TENT4A, VPS28, IGFBP3, GADD45A, CPSF4, PPP1R13B, PMAIP1, FOS, P4HA2, NOTCH1, MMP2, CCDC92, CGRRF1, MLLT11, KHDC4, DDB2,
EML3, SOX2, DUSP14, GPC1, GNAI1, FUT1, ZFP36, GHR, UBQLN2, PAF1, LRPAP1, GADD45B, FOSL1, BPHL, ROBO3, IL1B, CCNA1, ITFG1, NPDC1, NMU, POLD4, SHB, EGR1, IFNAR1, TCEA2,
C2CD2L, SCPEP1, SOCS2, TRAPPC6A, STK10, ZNF362, LSR, PLA2G15, FBXL12, SH3BP5, ZNF34, TRIM13, MSRA, PTK2B, CTSD, PLA2G4A, THSD1, PIK3R3, MYLIP, UBE2L6, AMOTL2, DPH2, ST3GAL5, PLP2, SGCB,
SLC27A3, TUBB6, TSC22D3, ALAS1, BAMBI, TEX14, HTRA1, PSMB10, CHAC1, ICAM4, H1-2, GFOD1, PRKCD, BTK, DYRK3, APOBR, RTL8A, SFTPB, P4HTM, ZBED2, KIAA0408, CCDC71, TNFSF9, PRCP, HSPB1,
ERCC5, NHLH2, H2AC6, SMIM40, ARL4C, TMEM109, RIPK4, RFNG, GRN, PRKX, HPSE, CYP11B2, ROM1, YPEL5, ATP6V1B1, TESK1, PLK3, ADRB2, DFFA, TP53I3, AIRIM, LRP10, TAS2R10, GPR18, FABP2,
PEDS1, FOXO4, CDC42EP3, CAPN1, CTNND1, CPM, IER5, THAP10, CAMK1D, ADGRG1, ZNF79, RBBP6, DCX, NFKBIE, SPATA7, TIMM50, ADAMTSL2, SLC27A6, SLCO3A1, GOLGA8F, STON1, JCAD, THNSL1, ID2, PPIE,
TMEM35A, NVL, CXCL2, BACE1, IPO13, EDN1, FAM246A, TERF2IP, ZBTB3, ICAM5, PRKCQ, MAMLD1, SNX13, PIK3CA, TRIM8, ZKSCAN4, IFT57, ADGRF1, PPM1D, MMRN2, TFAP2A, KDM6B, C5AR2, ZNF384, CSRNP2,
RAC2, TDRD3, CNPY4, FZD1, MYF5, LPAR2, SCRN3, SLC2A11, RBM41, HLA-E, GNAT2, ULK1, VEZT, CAMSAP2, TIMM22, CIAO3, CHRNA10, CXXC4, PCDH8, FRS2, RAD52, CCL2, NTF3, H2AC25, UBE2Q1,
CCRL2, TAAR2, NIPSNAP3B, AOC2, H2BC3, CYSLTR1, ASXL3, DNAH2, DGKB, CALHM2, MRPL33, TP53, MSLN, NGRN, ZNF227, MYCT1, FGFR2, RPS6KA6, RNF139, DUSP4, TSPAN3, COLEC10, MAU2, NEU2, MYOZ3,
LIN37, VASH1, OLFML2A, CDKL3, FAU, GPR85, ZNG1A, NOPCHAP1, ANO2, S100A13, ARHGEF9, BCAS2, ARMCX4, ELAC1, NOTCH4, SYNPO, HEG1, MBTD1, PHTF1, ST18, ZNF7, PTPRS, MTERF4, GTF2F1, FRRS1L,
RGS16, LYN, LPAR3, PARP6, MMP24OS, ATG12, PPM1E, TEP1, MOCS1, ADGRF5, KPNA5, LGMN, MSANTD3-TMEFF1, PTMS, HDAC5, OSER1, MSI1, ULBP2, BAD, EPHA3, STYK1, CACNA2D1, NR1H2, FLT1, CCNL1,
RRH, ADAM30, TRIM46, CCL3L3, RIC3, FLT4, RUSC2, ZNF331, TAS2R16, TAS2R9, AIPL1, PTK2, CNKSR3, PRKAG2, KRT32, ADORA2B, CRIPT, KDR, PGK2, MAGI2, PNRC1, WDR26, ITFG2, PLCL1, CSAD,
ZNF623, BDKRB1, RNF44, KCNC4, PRRG4, PRMT8, KCNJ14, TES, ZNF345, LDOC1, SCGB2A1, ZC3H12A, ZBED8, H2BC5, HUNK, VN1R1, ATG10, ANKRD11, DTX4, ZNF334, INPP5B, CEBPZ, USP53, TSPAN12, LAMA5,
GAS6, DYNLT3, ZNF75D, EXOC6B, CA4, VAV1, CYCS, DGKA, FAM90A1, WBP4, PLCH2, CCDC144A, DNAJC28, ARC, PRSS16, RPGRIP1, KIAA0930, NHLH1, WLS, PDE5A, TMEM259, TAS2R7, RASL11B, PMS2, PLD3,
PKDREJ, ZNF10, CLIC5, NR2C2, RALA, BEX4, DZANK1, TIE1, PTGS2, ISYNA1, GUCY1A2, RIPK1, SPOCK3, CPT1B, ZNF682, CSF3, SLC15A3, HTR1E, SCD5, TSPYL2, BRD2, HBEGF, HEATR6, SERINC1, TTC23,
AOC1, LOC102723713, HDGFL3, SDK2, SLITRK2, H2AC19, CDKN1B, RAI2, ZSCAN9, ZNF224, MED9, CDKN2AIP, RASAL2, S100A4, RGCC, DGKE, SCN4A, PORCN, TCF15, DYRK4, TUBG2, TRO, ADAM2, POLH, PCSK2,
SNX15, LRAT, CCDC121, DBF4B, ALDH7A1, GNL2, PCK1, KDM3A, HLX, PCGF1, ZNF225, SEPTIN4, HOXA2, IMPG2, KCNJ2, KDM5A, TBXA2R, MAGEF1, ASTE1, KDM6A, TOR1A, H2BC17, CELSR3, KCNA4, GNAT1,
XPNPEP3, ZNF646, SUN1, EMC10, NIPAL3, EXT1, EFR3B, TCEANC2, TRIM45, PPP1R10, HTR2C, ZNF536, NKRF, FBXL18, PLAC1, UNC13A, CNIH4, FGF18, DCC, KLHL4, SLC4A5, GNRH1, ZFR2, RNF125, NRIP2,
SNX7, LRRC41, TCIRG1, CYP11B1, TXNL4B, XCL1, TAF1C, SPIN2A, PRSS23, ZNF12, HSPBAP1, GJA9, TMEM212, CALCR, DRD1, BEST2, ADGRD2, ZNF471, FEZF2, PARP11, CD9, NPHP1, TCF7L1, CIRSR, NRDE2,
TACSTD2, PELI1, ATF3, HINFP, ACVRL1, CCNE2, ANKRD6, LNX1, FAABTP, ZBTB44, RNF17, PLAAT1, TRIM49B, ZNF286A, KLHL21, CEBPD, PTHLH, SLC6A3, PCDHA9, ATF7IP, SLC6A16, KLHL1, FRMD4B, HSPB3, SMAD3,
PTPRU, CCDC28A, NCF2, MSH4, AP1G2, POLM, AP3B2, IL26, EMSY, TCP11, RNF32, OCLN, OPRD1, ZNF223, PPP2R5E, HEXA, H2BC9, NUAK2, MICAL1, DNM1, HPCAL1, MMAB, NDUFAF5, TMEM80, PHAF1,
DNTTIP2, TIGAR, ZNF557, RAI14, PSMB8, KRT3, ISCU, HOXC13, SSTR2, SLFN12, ADO, NPTX2, LY6G5C, MUC2, ZNF155, SIRT4, PTPN14, RGS19, H2BC11, EPB41L5, BICD1, HAO2, PFKFB3, RNLS, OTULINL,
IL10RB, TAF2, ELF4, MLLT3, SLC30A4, SPEG, RBFOX2, GALR1, KRT4, NT5E, ANKRD37, FAM153A, FAM234B, NCR3, ZFTRAF1, HSPA1B, INSL5, FKBPL, ATMIN, ZNF500, PI4K2A, PTPRR, RAB33A, LRRC14, RND3,
DDX47, GRB7, ERVMER34-1, HOXD1, ZBTB43, DNAJB4, RORB, STEEP1, TLR3, TKTL1, NALF1, AP4E1, GRM6, EML1, BACH2, HIGD1B, ARPC2, LRIG2, EPAS1, BCO1, PHF1, PLEKHH3, EXO5, OR7C2, PGRMC1,
SLC4A8, KCNS3, SLC7A10, CIC, UBE2A, ZNF235, GDAP2, FKBP6, ZNF721, TBC1D17, CPLANE1, IGF1, DMTF1, RAPGEF4, R3HCC1L, PIGT, GJA4, PRKACG, PCDHGA11, ZBTB10, ZNF202, THSD4, TBX5, TMSB10, PPY,
CLCN4, EMCN, PROZ, CDK5R1, KLRC4, ACYP2, PDE9A, KHDC1L, GABRE, ZNF440, ZDHHC11B, MIDEAS, CLCA4, HSF1, GUCA2B, PPFIA2, OTUB1, GPATCH2L, ZBTB40, SAYSD1, HEBP1, CD200R1, CASP10, MBD5, STON1-GTF2A1L,
JRK, DDX43, WRNIP1, CCNJL, FOXJ3, CD47, FZD10, TBC1D22B, ZW10, MS4A4A, CAB39L, ATP5PB, SLC9A8, LDB2, RNF13, ZNF276, GPR87, FAIM, MTCH1, PMCH, F11R, EYA1, NMT2, MAN2C1, ARHGAP28,
TRAF6, ZNF667, DIAPH3, ZNF157, NHERF2, H2AC7, MS4A12, AMIGO2, POMT1, GPRC5D, TRHDE, EID1, H2BC4, ZNF337, MEST, ADH7, DCAF4, OR7C1, MYO16, SH3GL3, GCNT4, DSTYK, RRAGB, NUDT13, CLN8,
TASL, PREX2, CRIP2, GBX2, THSD7A, SLC16A4, SRI, PDE1C, FBXL6, RPS6KB1, SKIL, COL4A1, APH1B, ZNF74, RAD21L1, RPRM, RHEX, HOXA1, DUSP11, CD101, SUPT7L, CSNK1G1, KL, CD200, COL4A6,
CD1D, CBLN1, TNFRSF10D, CHRM2, LGALS12, RND1, SOX11, MAPK8, CES2, MAP1LC3C, ARL3, HCN4, CLDN7, SYCP1, TNFRSF13B, ZNF44, BACE2, RSRP1, TUBAL3, RLF, SERTAD3, TEK, INO80B, CHST5, JMJD1C,
EFNA1, HAND2, USP6, NDST4, NUCB1, TRPV5, ZMYM5, SIGLEC6, HPCA, MYCL, ADAMTS8, CAV1, RCBTB2, RPS6KA5, TIMP1, MAGEA8, GM2A, CD52, IMPG1, VIM, CDH22, ZNF23, BBC3, PLEKHO1, MEIS1,
PRH1-TAS2R14, RPL39L, PPP1R14D, ESR2, BECN1, WDR91, TRIM62, OR12D3, EFNA5, GPX5, DENND5B, METTL25B, GOLT1B, FABP3, FTSJ3, HSPA6, NGFR, ADAMTS20, ERI3, CCDC181, KCNIP2, GPR65, ARMC7, TPBG, CRX,
NTRK1, AMZ2, DKK3, EGR4, IFT22, KCNA10, PRDM9, CD37, EPN3, CDR2L, NCAN, DECR1, CELF3, GRIN2A, ARPIN-AP3S2, SCARF1, CACNB3, TPPP, RTF2, NDST3, SCN3A, BPTF, GIMAP6, MED18, EHD2,
F8, AKAP8L, THAP9, TSGA10, ARMCX2, IFNA16, OR2B2, CCNT1, CYB561, GTPBP10, DPM3, CHST7, ZNF14, TRIM49D2, CRABP2, PHLDA2, CDC50B, NMBR, KLHL24, ZNF254, TUT4, LIG4, MAP7D1, MN1, ZNF248,
CACNA1C, ZBP1, CAVIN1, GPR25, ZPBP, HHLA2, RTN2, ZNF257, ABCC5, ADAM17, SH2D3A, ST8SIA3, HECTD3, EDN2, CLDN6, ARMCX5-GPRASP2, NEB, ZNF234, EFNB1, AREG, PRAMEF10, RBM8A, BRDT, IFNA5, ADGRA2,
IQSEC2, HSPA1A, CRLF2, PDE6C, VPS16, KDM8, SNAI2, FZD2, PIP5K1A, PRKG1, DMRT1, GPR63, ECM2, MAP3K11, KCNAB1, PIH1D1, GK2, HOXA4, ZNF467, ZNF154, ARHGAP25, CTAGE1, KCNV1, SART1, RSF1,
RBKS, RGS10, OGN, TRIT1, DCAF13, EMP1, TRIM11, MAGEB4, PFDN1, RPL8, POLR1D, HOXD3, BMP5, PECAM1, WDR83OS, CROT, BTN2A1, ADAMTS6, YIPF3, PAQR5, TMSB15B, EFCAB6, SCHIP1, ZNF214, SLC26A4,
AP4S1, FKRP, MMP27, ZNF639, POU3F2, TEX13A, SOX18, ZNF549, INSM1, KCTD5, FDXR, DBT, UNC5C, STARD5, ARAP1, HRK, KLHL20, VSTM4, ZFP37, DERL1, CA3, DPF3, SEC22A, TEX2, PDE6B,
MYOF, ZNF696, LPCAT4, STMN3, OR7A10, NDUFB7, FGF9, RYR1, CCP110, RNASE6, GPR183, ING4, SCAI, TAS2R3, ZNF180, ACOT11, ABCA2, MACO1, RPS6KA2, FETUB, AKT3, KCNB1, EHMT2, MTHFD2L, GRAPL,
POU4F3, KIF21B, H4C15, PPP1R13L, ZKSCAN3, OTOR, NGDN, NEUROD1, MUC3B, CNKSR1, CEACAM7, POU6F1, CLEC11A, IQSEC3, MNT, SPAG9, SIRT1, HCFC2, INPP4B, CPLX3, ZBTB7A, CLEC1B, NOX3, MROH9, SIN3B

Decreased expression (611):
DHRS7, PSMG1, LBR, MELK, ENOPH1, MYC, TIMM9, ETFB, BLMH, PYCR1, MRPL12, G3BP1, PLEKHJ1, LYPLA1, CEBPA, C5, ANXA7, SACM1L, AMDHD2, SLC25A13, RPS4Y1, POLE2, HMGA2, LPGAT1, CCNA2,
ST6GALNAC2, LOC124907782, TCTN1, MRPS2, PLK1, CLTC, TCERG1, SLC35F2, ISOC1, TM9SF3, GLOD4, B4GAT1, CHMP6, TRAK2, UBE3C, DNM1L, GTF2E2, SCCPDH, NCK2, IDE, NCK1, TRIB3, TOP2A, PLS1, HEATR1,
RRAGA, SUV39H1, BCL7B, PCBD1, NUP85, ARFIP2, DCK, CHEK2, POLR2I, AARS1, DHX29, TRAPPC3, RFC2, EIF4EBP1, PARP1, POLA1, INTS3, CTSL, YTHDF1, RBM14-RBM4, PKIG, NNT, TLCD3A, PRB3, LDHD,
CNDP2, LSM6, IFRD2, ECD, CASC3, PAFAH1B3, ZNF586, UGDH, STUB1, HYOU1, GALE, SPAG4, TFB1M, ABCE1, SERPINC1, TGFBR2, GET1, MNAT1, LPO, CASP7, PRB4, VGLL4, SOAT2, CDKN2A, RBBP4,
PRH1, ZBED1, CDC25B, AFG3L2, CDK4, MUC7, HSD17B11, RHOT1, AHSG, MGA, LYZ, DAG1, PRB2, APOC3, RRP1B, MAP3K4, HACD3, ICAM3, TUBG1, DAZAP1, LAGE3, FAH, PCM1, ANKRD17, GOLPH3,
HMGCS1, MRPL19, SUZ12, MRPS16, ODAM, SRMS, CLIC4, GMDS, XPNPEP1, ERBB3, UCHL5, GOLGA3, SLC25A10, AGMAT, AXIN1, CHAF1B, SKIC8, XPO1, DDX54, APOA2, TATDN2, GDF15, ABL1, IBTK, SRSF3,
ZDHHC6, MRPS27, BLM, LYPLA1-TCEA1, WTAP, RUVBL1, TPM1, VTA1, CBFB, BNIP3, PPM1H, EMID1, PGM1, FBXO7, EPRS1, NIPSNAP1, U2SURP, CDC45, ALDH18A1, LARP1, HMOX1, PCYT2, CDK6, PSME3, ASNS,
COG2, MAPK6, SLC43A1, IARS2, CCT7, APOH, HKDC1, CDC6, PUF60, SERPINA3, NUP43, PTGES3, CASP3, NAE1, PMPCA, HARS1, IPO7, XPOT, ALG6, USP22, IDH3A, QDPR, YARS1, PEBP1, PTPN12,
MDN1, DHRS11, CCNF, RPS6KC1, MYLK, TLR4, MYBL2, AIMP1, ELAVL1, EPB41L2, MTG1, GMPPB, KIF15, SMAP1, SEH1L, IDH1, PPP2R3C, YWHAH, COPZ1, TAF15, RTCB, CHD1L, RPIA, POLR1A, DTYMK,
STAP2, SEC16A, ASF1B, ZBTB35, HERPUD1, CCT6A, S100P, AP1AR, MRPS30, HEATR3, RIOX1, EXOSC9, NMI, NAP1L4, SORD, HIGD1A, KLHDC2, AMBP, NENF, BRCA1, SLC7A1, PCCB, GRSF1, SERPIND1, TACC3,
DLGAP5, NSMCE4A, CCT3, FXN, KDM3B, ERAL1, CENPX, BLVRA, ITIH2, STATH, USP1, XPO7, EML4, POLR3D, PAXIP1, SAA4, STOML2, BIRC2, PHB1, DCPH1, CHMP4B, CMPK1, SUMF2, PRUNE1, HNRNPU,
GCAT, ASPSCR1, ZNF443, ERH, EVL, MARCKSL1, ASCC3, ERO1A, CRLF3, KIF2C, ETV4, MCM5, MAPKAPK5, FDFT1, MID1IP1, HMGCS2, CNOT7, GNB1, ATP7B, SMARCA4, RLIG1, IMPA2, LASP1, ANKRD27, NOC3L,
ASGR1, NME4, PYGL, FAM193A, PMS1, GTPBP6, CTPS1, APOO, PRKDC, HS2ST1, ATAD3A, LRBA, CAAP1, SEC23A, MACF1, TESC, GK, VPS26A, BUD23, GLRX5, DHRS2, PBK, NEK4, LRRC20, RAB4A,
DDX6, SNUPN, APOA1, NUP133, ADAM10, CRYL1, RAB15, FGA, RITA1, TMEM97, MRPL23, POLDIP2, PTCD3, STAMBP, POLR3K, TTLL12, NUBP2, MAP4, TULP4, GALK1, GMPPA, PXMP2, FIRRM, RMI1, PRMT3,
RBM6, NARS1, SIAH2, R3HDM2, MAD2L1, ASGR2, PUM2, RBM12, ANAPC1, SLC5A6, SLC25A20, HPD, BIN3, CHPT1, SCAMP4, VRK2, LTF, HMMR, KIF4A, DDX10, VWA1, ADAR, MRPL46, LARS1, UBA6,
SRPRB, MBNL3, CDC20, TXLNA, MPZL1, ENDOG, CKAP5, F5, CDK7, NECTIN4, SLC37A4, ARL6IP4, GNPDA1, STAT5B, RABGAP1L, SEPTIN8, MAPK1IP1L, LMNB1, CHI3L2, RAB8A, LARP4, CXCL8, TGIF1, HDAC2, KIF11,
MCRS1, SERPINA10, SLC66A2, SLC39A14, DONSON, SEPHS1, CHMP7, CTBP1, TCN1, FLOT2, AATF, DYNC1H1, SLC22A3, PTBP1, HBQ1, POP5, DCXR, ITIH3, CDK1, LTN1, TSKU, TSPAN14, CLTA, USP8, RNF14,
NPAS2, HNRNPA3, MAN1A1, LRRC59, UBE2N, WDR43, MATR3, DNAJA3, SRBD1, PISD, CARM1, APEH, ARL5A, PFAS, DNPH1, SNX6, PPIP5K2, EIF3J, DCTD, VDAC1, SNX5, ATP5MC1, ANAPC15, PIP5K1B, UROS,
SLC17A9, TRMT11, HAX1, KIF18B, NCAPH, COASY, TMEM11, AACS, DIMT1, IARS1, EEIG1, TMEM123, TRMT61B, VTN, UAP1, ANO10, SDF2L1, PUM1, DDX3Y, HDAC1, IQGAP2, DARS2, LARS2, TBC1D5, PF4,
ATP6V0B, TMPO, GABPB1, TMEM9B, SORL1, HNRNPA2B1, UGT2B28, INPP5F, ORM2, SULT2A1, AVEN, TXNDC9, FKBP11, HNRNPM, PACSIN2, WDR12, CLN6, PSME1, PACSIN3, OLA1, APOB, GALT, FAF1, GLDC, ARFGAP3,
GRID1, GNE, ACAA1, CSTF3, EPS15, GAR1, SMCHD1, SEC61A1, MYBPC1, TOR3A, TTC38, NSMF, C1S, CPAP, PIP4K2A, SNRNP25, HNRNPF, PSAT1, TIMM13, CST2, CENPS-CORT, LIPC, MAEA, RELB, MTTP,
USP14, MSH2, PECR, SMARCC1, ZNF672, RFC3, DUSP6, FZD4, SPC25, PAICS, FKBP5, WDR18, NQO2, PIK3R1, A1CF, CPED1, LRRC40, PTP4A2, TFDP1, NAALADL1, PTER, PEF1, GPC3, NLRP2B, UBR7,
YIF1A, LOC128031832, PRPSAP1, NEMF, NADK, ARHGAP5, PHKB, SDAD1, VPS35, UTP6, FAHD2A, PRRC1, FRAT2, ATOX1, NUP93, CYB5B, PPP1R8, EIF4E, ARF5, COL9A3, PNKP, PHF2, MTO1, CALML5, TIA1,
PANK3, ABHD3, PMP2, RFC5, SCRG1, NMD3, PM20D1, MCUR1, RUVBL2, COPB2, GSTO1, GFPT1, CAPZA2, NLE1, DNAJC9, SMARCE1, NEDD4, BAHCC1, GAS2, LAS1L, NUP54, TTC27, UNG, GPX2, CXCL5,
FKBP3, CERS2, BCLAF1, MRPL15, EFHD2, EIF2B3, TTF2, SLC6A14, MIS18A, NUDCD3, TRIP13
